GSE125014 1 V 2 ENZALUTAMIDE HUMAN (part 1 of 2)
Homo sapiens, Enrichr library RummaGEO DrugPerturbations 2025

Study: GSE125014
Set type: genes differentially expressed after treatment with a drug or compound
Resource: https://rummageo.com/

Up-regulated or higher (1495):
ABCA7, ABCC1, ABCC11, ABCC4, ABCD3, ABHD16A, ABHD18, ABHD3, ABL2, ABR, ABTB1, ABTB2, ACAA1, ACAD8, ACADSB, ACADVL, ACBD4, ACD, ACO1, ACO2, ACOT9, ACOX1, ACOX2, ACP2, ACSF2,
ACSL3, ACSS2, ACTR2, ACTR8, ACVR2A, ADAM10, ADAM15, ADAM9, ADAR, ADD1, ADGRG6, AFF4, AGFG1, AGO4, AHCYL1, AHR, AIG1, AJUBA, AK3, AKAP10, AKIRIN1, AKTIP, ALAS1, ALDH1A3, ALDH2,
ALDH3A2, ALDH6A1, ALG13, ALG14, ALS2CL, AMFR, AMIGO2, AMMECR1L, ANAPC16, ANK3, ANKHD1, ANKIB1, ANKRA2, ANKRD12, ANKRD13C, ANKRD17, ANKRD28, ANKRD37, ANKRD44, ANKRD46, ANKRD50, ANKRD52, ANKZF1, ANO10, ANO9,
ANXA7, AOC1, AP1G1, AP1G2, AP2A2, AP2B1, AP5M1, APEH, APH1B, APLP2, APOBR, APP, APPBP2, APPL2, ARF6, ARFGAP3, ARFGEF1, ARFGEF2, ARFIP1, ARHGAP12, ARHGAP27, ARHGAP28, ARHGAP5, ARHGEF12, ARHGEF2,
ARID1A, ARID4B, ARID5B, ARIH1, ARK2N, ARL6IP5, ARL8B, ARPC2, ARPC3, ARPC5L, ARPP19, ARRB1, ASAP2, ASCC1, ASTL, ASXL2, ATF3, ATF6, ATF6B, ATF7, ATG14, ATG2A, ATG7, ATOSA, ATP13A3,
ATP1A2, ATP2A2, ATP2B4, ATP2C1, ATP6AP1, ATP6AP2, ATP6V0C, ATP6V1A, ATP6V1B2, ATP6V1C1, ATP6V1E1, ATP6V1E2, ATP6V1G1, ATP6V1H, ATP8B1, ATP8B3, ATP9A, ATPAF1, ATRAID, ATRN, ATXN10, ATXN2, ATXN7L3B, AUH, AVL9,
B2M, BABAM2, BAG6, BAIAP2L1, BAMBI, BAZ2B, BCAM, BCAS3, BCKDHA, BCL10, BCL11B, BCL2L13, BCL2L2, BCOR, BDP1, BECN1, BICD1, BIRC3, BLOC1S6, BMF, BMP1, BNIP3L, BRAF, BRD1, BRD2,
BRWD1, BTN2A1, BTN2A2, BZW1, C19orf12, C1D, C1orf53, C1QTNF12, C20orf96, C4A, C4B, C5orf15, C6orf120, C6orf89, CAB39, CABP4, CACNA1G, CALCOCO1, CALM1, CALM2, CALML4, CAMK2D, CAMK2N1, CAMSAP2, CANX,
CAPN2, CAPZA2, CARNS1, CASD1, CASZ1, CBFA2T2, CBX1, CBX4, CCDC127, CCDC148, CCDC186, CCDC24, CCDC28A, CCDC91, CCDC92, CCDC9B, CCNDBP1, CCNE1, CCNL2, CCNT1, CCNT2, CD164, CD59, CD68, CD7,
CDC37L1, CDC42BPB, CDC42SE1, CDH26, CDK13, CDK14, CDK19, CDK8, CDK9, CDKN1B, CDKN2B, CDON, CDS2, CEND1, CERS2, CERS4, CERT1, CFAP126, CFAP20, CFAP69, CFB, CFL2, CGN, CHD4, CHD8,
CHEK2, CHIC1, CHMP4B, CHMP5, CHORDC1, CIAPIN1, CIB1, CIRSR, CLCN1, CLCN3, CLDN12, CLIC1, CLIP1, CLIP4, CLPX, CLSTN3, CLTC, CLU, CMIP, CNEP1R1, CNKSR3, CNNM2, CNOT6L, CNST, COG7,
COL4A5, COMMD10, COPA, COPZ1, COQ10B, COQ5, CORO1C, COX18, CPE, CPEB4, CPSF1, CPT1A, CPT2, CRBN, CREB5, CREBRF, CRELD1, CRIPT, CRK, CRTC3, CRYAB, CSAD, CSNK1A1, CTBP2, CTBS,
CTNNA1, CTNNB1, CTNND1, CTSF, CTSK, CTSO, CTSZ, CTTNBP2NL, CXXC5, CYB5D2, CYB5R1, CYFIP1, CYFIP2, CYLD, CYP1A1, CYP4F2, CYTH1, CYTH2, CYTH3, DAAM1, DAND5, DAPK2, DAXX, DAZAP2, DCAF5,
DCP2, DCST2, DCTN1, DCUN1D1, DCUN1D4, DDB1, DDIT3, DDR1, DDR2, DDX24, DDX3Y, DDX6, DENND11, DENND1B, DENND2B, DENND5A, DENND6B, DEPP1, DGKA, DHRS1, DHRS13, DHRS3, DHRS7B, DHRSX, DICER1,
DIDO1, DIP2B, DIP2C, DLGAP4, DNAAF11, DNAJB14, DNAJB4, DNAJB9, DNAJC12, DNAJC14, DNAJC5, DNASE1, DNMT3A, DOCK1, DOP1B, DPP8, DR1, DRAM2, DSCAM, DSTYK, DTNB, DUSP10, DUSP12, DUSP14, DUSP16,
DUSP5, DYNC1I2, DYNC1LI2, DYNLL2, DYNLT1, DZIP3, E2F3, ECHDC2, EDEM1, EDRF1, EEFSEC, EFCAB14, EFNA1, EFNA3, EFR3A, EGFL7, EGLN1, EHD4, EIF2AK1, EIF4G2, EIF4G3, ELF3, ELK4, ELOF1, EMC3,
ENDOD1, ENPP4, ENPP5, ENSA, EPB41L4B, EPHA1, EPHA2, EPHX1, EPHX2, EPOR, EPS15, EPS8L1, ERBB2, ERBB3, ERBIN, ERCC4, ERCC6L2, ERLIN2, ERO1B, ERV3-1, ESRRG, ETFA, EVI5, EXOC4, EXPH5,
EXTL1, EZH1, F8, FAAH2, FAM114A1, FAM120AOS, FAM131B, FAM13A, FAM168A, FAM193A, FAM43A, FAM91A1, FBRS, FBXL17, FBXL20, FBXO10, FBXO11, FBXO2, FBXO25, FBXO32, FBXO38, FBXO42, FBXO44, FBXO7, FBXW11,
FBXW2, FDFT1, FECH, FEM1B, FGF13, FHIP2A, FNBP1, FNBP1L, FNIP1, FOXJ3, FOXO1, FOXO3, FRAT2, FRS2, FSTL1, FSTL3, FTH1, FUCA1, FUT8, FXYD3, FYRD1, FZD6, FZR1, G3BP2, GABARAPL1,
GABARAPL2, GABRA3, GALNT10, GAPVD1, GASK1B, GATAD2B, GCNT1, GDI1, GFPT1, GGNBP2, GGPS1, GGT6, GHITM, GID4, GIGYF2, GINM1, GKN1, GLG1, GLYATL1, GLYATL2, GMPR2, GNAS, GNAZ, GNB1, GNG13,
GNG5, GNS, GOLM2, GOSR1, GPBP1, GPBP1L1, GPR107, GPR137C, GPR63, GRAMD4, GRB10, GRB2, GRB7, GRHL1, GRIK5, GRIPAP1, GSDMD, GSE1, GSK3A, GSK3B, GSTZ1, GTF2E1, GTF2E2, GTPBP2, GUCD1,
GUCY1B1, GYG2, GYS1, H1-0, H1-2, H1-4, H2AC6, H2BC18, H2BC21, H2BC4, H2BC5, H3-3B, H3-7, H3C7, H4C15, HACD3, HADH, HADHA, HADHB, HAPSTR1, HBEGF, HBP1, HCFC2, HECTD1, HEG1,
HERC4, HEXA, HEXIM1, HIC2, HIF1A, HINT3, HIPK3, HIVEP2, HOMER2, HOXA1, HOXC13, HOXC4, HRNR, HS6ST2, HSD17B12, HSD17B7, HSDL2, HSP90B1, HSPA1L, HSPA5, HSPB8, HYCC2, ID1, ID2, ID3,
IDH3B, IDH3G, IDI1, IDS, IER2, IER5L, IFI27, IFI6, IFIH1, IFITM3, IFT70B, IGF2, IGF2R, IGIP, IL17REL, IL2RG, IL6ST, ING4, INPP5A, INSR, INVS, IQGAP1, IRF1, IRF6, IRF9,
ISCU, ISG15, ITCH, ITFG1, ITGB7, ITPKC, ITPR2, ITSN1, IYD, JAZF1, JMY, JUN, KANK2, KAT2B, KAT5, KAT6B, KAZALD1, KBTBD2, KBTBD4, KBTBD6, KBTBD7, KCNC3, KCNH6, KCNN4, KCTD1,
KDELR1, KDM3A, KDM3B, KDM5B, KDM6A, KHNYN, KIAA0232, KIAA0319L, KIAA1958, KIF21A, KIF2A, KIF5B, KIF5C, KLF10, KLF3, KLF8, KLF9, KLHDC2, KLHDC8B, KLHL15, KLHL24, KLHL28, KMT2E, KMT5B, KRT18,
KRT8, KRT80, KRT81, LACTB, LAMB3, LAMC1, LAMP2, LANCL1, LAPTM4A, LAPTM4B, LARP4B, LASP1, LATS2, LCN2, LCOR, LDAH, LDHD, LEPROT, LGMN, LGR4, LHPP, LIMA1, LIMCH1, LIMS1, LLGL2,
LMBR1, LMBR1L, LMBRD1, LMBRD2, LMLN, LMNB2, LNX1, LNX2, LRP10, LRP11, LRRC42, LRRFIP2, LTBP1, LTBP3, LUZP1, LYRM2, LYRM9, LYST, LZTS3, MACIR, MACROH2A1, MADD, MAFF, MAGED2, MAN1A1,
MAN2B2, MAN2C1, MANBA, MANSC1, MAP1B, MAP1LC3B, MAP2K4, MAP3K12, MAP3K13, MAP3K2, MAP3K5, MAP7, MAPK14, MAPK8IP3, MAPRE1, MARCHF3, MARCHF5, MARCHF6, MARF1, MARK3, MARK4, MARVELD2, MATCAP2, MATN2, MATN3,
MB, MBD5, MBD6, MBIP, MBTPS2, MCAM, MCFD2, MCL1, MCTP1, MCU, MDH1, MEAF6, MED12, MED13, MED28, MEF2A, MEF2D, MFSD6, MFSD8, MGAT4A, MIA3, MIB1, MICU1, MID2, MIDN,
MIEN1, MIER3, MIGA1, MINDY2, MIPEP, MISP3, MLLT10, MLPH, MMAB, MMP24, MMP24OS, MNMIP1, MOAP1, MORF4L1, MOSMO, MPV17, MPZL3, MRFAP1L1, MRPS18B, MRPS35, MRTFB, MSI2, MT2A, MTCH1, MTERF4,
MTFR1L, MTHFR, MTMR11, MTMR3, MTMR9, MTPN, MVP, MXD1, MXRA8, MYCL, MYH10, MYH9, MYL12B, MYL6, MYLK, MYO18A, MYO1B, MYO1D, MYO6, MYT1, N4BP1, NAA20, NAAA, NANOS1, NAPB,
NBDY, NBPF14, NBR1, NCAM2, NCOA3, NCOA7, NCSTN, NDFIP1, NDRG1, NDUFAF4, NDUFB4, NDUFS1, NDUFS3, NECAP1, NECTIN2, NECTIN4, NEDD9, NEK9, NF1, NFAT5, NFATC4, NFE2L1, NFIB, NFS1, NICN1,
NIPA1, NIPAL3, NLGN4Y, NLK, NLRP2, NMD3, NOTCH2NLB, NOTCH2NLC, NPC1L1, NPR2, NPTN, NQO1, NR1D2, NR6A1, NRBP1, NRDC, NRIP1, NSD3, NSMCE1, NTN4, NUCKS1, NUDT16L1, NUDT18, NUDT4, NUDT9,
NUFIP2, OAT, OCLN, OGA, ONECUT2, OPLAH, ORMDL3, OSBPL2, OSBPL9, OSER1, OSTM1, OTOF, OTUD5, OTUD7B, OXSR1, PAFAH1B1, PAFAH1B2, PAN3, PAPSS1, PARD6B, PARP3, PARP4, PATJ, PBLD, PBXIP1,
PCBP4, PCCA, PCED1B, PCMT1, PCMTD1, PCOLCE, PCYOX1, PDE6D, PDHA1, PDHB, PDHX, PDIA3, PDIK1L, PEDS1, PELI2, PERM1, PEX10, PEX11B, PEX13, PEX19, PEX2, PFDN1, PGAM4, PGM2, PGM2L1,
PHACTR2, PHAF1, PHC3, PHF1, PHF12, PHF21A, PHLPP1, PHYH, PIAS1, PIGG, PIGN, PIGP, PIGT, PIGX, PIK3C2A, PIK3CB, PIK3IP1, PIK3R3, PIKFYVE, PINK1, PIP4K2B, PIP4K2C, PIP5K1A, PKN2, PKNOX2,
PLA2G6, PLBD2, PLCB4, PLCD4, PLD2, PLEKHB1, PLEKHB2, PLEKHH3, PLEKHM3, PLPP6, PLPPR2, PLXDC2, PM20D1, PMPCB, PNPLA8, PNRC1, POLD4, POLR2A, POMT1, PPARA, PPCS, PPM1B, PPP1CB, PPP1R15B, PPP1R2,
PPP1R7, PPP1R9A, PPP2CB, PPP2R1B, PPP2R2D, PPP2R5A, PPP2R5B, PPP3CA, PPP6C, PPP6R2, PRAF2, PRAME, PRKAB1, PRKACB, PRKAR1A, PRKCE, PRKCZ, PRKD1, PRKD2, PRKN, PSEN1, PSME1, PTCD2, PTCH1, PTEN,
PTGFRN, PTGS1, PTK2, PTPN21, PTPN3, PTPN6, PTPN9, PTPRA, PTPRH, PTPRJ, PTPRM, PUM1, PXDN, PXK, PYROXD2, RAB10, RAB11A, RAB14, RAB18, RAB25, RAB26, RAB2A, RAB37, RAB3B, RAB3GAP2,
RAB5A, RAB6A, RAB6B, RAB8B, RABGAP1, RABL3, RALA, RALGAPB, RAMAC, RANBP2, RAP1A, RAP1B, RAPH1, RBBP9, RBFOX2, RBKS, RBM15, RBM27, RBM39, RBM47, RBM5, RBP5, RBPMS, RCE1, RCOR1,
RDH11, REEP3, REEP5, RELCH, RERE, REST, RGL2, RGPD1, RHBDD2, RHBDF1, RHEB, RHOA, RHOQ, RHOT1, RHOV, RHPN2, RIC1, RIC8A, RIOK3, RIPOR2, RLF, RMDN3, RMND5A, RNASE1, RNASE3,
RNASEL, RNF103, RNF11, RNF111, RNF114, RNF145, RNF150, RNF167, RNF19A, RNF34, RNF38, RNMT, RPRD2, RPS6KA5, RPS6KB1, RPS6KC1, RRAGB, RSBN1, RSBN1L, RSF1, RSPH3, RSPRY1, RSRC2, RTN1, RTN3,
RUNDC1, S100A14, SAA2, SACK1E, SALL2, SAMD14, SAMD8, SARAF, SBDS, SBF2, SBNO1, SCAI, SCD, SCRN1, SDC4, SEC14L1, SEC23A, SEC24B, SECISBP2L, SELENBP1, SELENOM, SELENOT, SEMA4B, SENP5, SEPHS2,
SEPTIN2, SERINC1, SERINC3, SERINC5, SERPINA1, SERPINA3, SERTAD3, SFXN1, SFXN3, SH3RF1, SHANK2, SHC2, SHISA4, SHOC2, SHTN1, SIAH1, SIDT2, SIK2, SIK3, SIN3A, SIRT1, SKAP2, SKI, SLC11A2, SLC12A2,
SLC20A2, SLC22A17, SLC22A23, SLC22A5, SLC25A16, SLC25A20, SLC26A11, SLC30A4, SLC30A5, SLC31A1, SLC35E1, SLC38A1, SLC39A9, SLC44A4, SLC50A1, SLC51A, SLC60A1, SLC67A1, SLC6A12, SLC71A1, SLC9A1, SLC9A7, SLC9D1, SLMAP, SLU7,
SMAD1, SMAP1, SMARCC2, SMARCD3, SMIM13, SMIM14, SMPD1, SNAPC3, SNCG, SNIP1, SNN, SNRK, SNRNP200, SNRPD3, SNRPN, SNUPN, SNX1, SNX14, SNX18, SNX25, SNX30, SNX4, SOCS6, SON, SORT1,
SOX13, SOX9, SP2, SPACA6, SPAG8, SPAG9, SPCS1, SPECC1, SPG7, SPINT1, SPOPL, SPPL3, SPRTN, SPRY4, SPTAN1, SPTLC1, SQOR, SQSTM1, SRCIN1, SREK1IP1, SRGAP2, SRGAP2B, SRGAP2C, SRP14, SSBP2,
SSBP3, SSH2, SSU72L4, SSX2IP, ST13, ST3GAL1, ST3GAL2, ST3GAL5, ST6GALNAC6, STAMBP, STAT1, STEAP1, STEAP2, STIM1, STK16, STK17B, STMN4, STMP1, STRADA, STRN, STRN3, STX17, STX3, STX6, STXBP5L,
STYX, SUCLA2, SUCLG2, SUDS3, SULT1A1, SUMF1, SUOX, SUPT7L, SUSD2, SYCE3, SYCP2, SYF2, SYNGR3, SYNJ1, SYNM, SYNRG, SYT12, SYT7, SYVN1, TAB2, TAB3, TAC4, TANC1, TANGO2, TAOK3,
TAPBPL, TBC1D15, TBC1D2, TBC1D23, TBC1D9, TBCC, TBCEL, TBCK, TBK1, TBX3, TBXA2R, TCF25, TCFL5, TCIRG1, TCTA, TEAD1, TECPR2, TECR, TENT2, TENT4B, TEX19, THAP6, THBS4, THSD4, TIMP2,
TJP3, TLCD5, TLK2, TLL2, TM2D1, TM2D3, TM7SF2, TM9SF2, TM9SF3, TMC4, TMCC1, TMED10, TMED2, TMED4, TMEM117, TMEM167B, TMEM170B, TMEM181, TMEM185A, TMEM217, TMEM234, TMEM245, TMEM248, TMEM25, TMEM254,
TMEM41B, TMEM50B, TMEM59, TMEM59L, TMEM63B, TMEM87A, TMEM9B, TMF1, TMOD1, TMOD3, TMPRSS6, TMSB4X, TNFRSF12A, TNFRSF1A, TNFSF13, TNFSF15, TNNT1, TNRC6A, TNRC6B, TNS2, TOB1, TOPORS, TPM1, TRAPPC10, TRAPPC13,
TRAPPC14, TRAPPC6B, TRIM16, TRIM23, TRIM41, TRMT1L, TRPC4AP, TSG101, TSNAX, TSPAN13, TSPAN3, TSPAN31, TSPYL1, TSPYL2, TTBK2, TTC19, TTC33, TTC38, TTC9, TTLL1, TUBB4B, TUBG2, TUFT1, TULP4, TUSC2,
TWF1, TXNDC16, UAP1, UBA1, UBAP1, UBE2A, UBE2B, UBE2D3, UBE2E2, UBE2H, UBE3A, UBE3B, UBFD1, UBL3, UBL5, UBR1, UBR3, UBXN7, UGCG, UGDH, UGP2, UHMK1, UNC13D, UNC50, UQCRC2,
USP25, USP3, USP32, USP38, USP42, USP48, USP54, UTY, VAMP2, VAMP3, VAMP7, VAPA, VCL, VCPIP1, VLDLR, VMP1, VPS11, VPS25, VPS35L, VPS41, VPS45, VPS52, VPS53, VPS54, VSIR,
VTA1, VTI1B, VWA7, WAC, WASHC4, WASL, WBP2, WDFY1, WDR1, WDR26, WDR37, WDR45, WDR7, WEE1, WIPF2, WIPI1, WIPI2, WWC2, WWP1, XIAP, XPR1, XTBD1, XXYLT1, YAP1, YIPF1,
YIPF4, YIPF6, YPEL2, YPEL4, YPEL5, YTHDF2, YWHAE, YWHAZ, YY1, YY1AP1, ZBTB10, ZBTB11, ZBTB21, ZBTB34, ZBTB4, ZBTB5, ZDHHC2, ZDHHC3, ZDHHC7, ZFAND3, ZFAND5, ZFAND6, ZFHX3, ZFP36L2, ZFP37,
ZFX, ZFYVE1, ZFYVE9, ZKSCAN1, ZKSCAN2, ZMYM2, ZMYM5, ZMYND8, ZNF12, ZNF134, ZNF143, ZNF148, ZNF160, ZNF174, ZNF217, ZNF221, ZNF226, ZNF236, ZNF24, ZNF248, ZNF25, ZNF322, ZNF329, ZNF347, ZNF350,
ZNF415, ZNF429, ZNF436, ZNF44, ZNF467, ZNF513, ZNF540, ZNF555, ZNF587, ZNF606, ZNF652, ZNF680, ZNF790, ZNF791, ZNFX1, ZRANB1, ZSCAN18, ZSCAN30, ZSWIM6, ZYG11B

Down-regulated or lower (1643):
AMHR2, ALDH3B2, EIF2B5, SLC16A2, DYRK4, GPD2, NUP210, DSN1, RNF41, ZNF587B, TRIM36, VASH1, KLF15, EI24, MLXIP, TTF2, ATG16L1, TP53, SRPX, ACADL, PSPH, MBNL1, TP53I3, DLGAP5, NANP,
PDLIM1, TXLNA, BMS1, AIDA, RAD51, SH3PXD2A, ADRA2A, IL17RD, SLC6A11, DNAJC5, TFAP4, HAUS8, HAUS2, PRXL2B, TTPA, EXOSC9, TMEFF2, PROCR, TMCC2, SIMC1, DIAPH3, PEF1, PTDSS1, SSR3, ADRB2,
GOLIM4, ZNF789, PER3, SYTL1, DNAAF5, SACK1F, MRPS18A, ELOA, TMEM120B, TSPAN7, SLC25A15, LDHB, CLPB, GALNT17, FMNL3, TMCO4, SMTN, SLC25A32, RIPOR1, FBXO41, PARVB, MRPL3, NCAPH2, TM4SF1, SSH1
